Organism: Homo sapiens
Source: Harmonizome dataset Tahoe Therapeutics Tahoe 100M Perturbation Atlas
Set type: drug perturbation
Association: gene-drug perturbation associations by differential expression of gene following drug perturbation
Measurement: gene expression by RNA-seq

Increased expression (100):
MCL1 GBE1 TPT1 AGAP1 ESYT2 CDH11 NAMPT CTSL MGAT5 POLR2A FNDC3B FN1 FLNA TRIO TBXT NDRG1 CDH13 RTN4 NCOR2 TXNRD1 TNIP1 GPRC5A KMT2C EEF1A1 RPL3
SLC2A3 EFNA5 ASPH WARS1 GRAMD1B ANXA2 EEF2 DYNC1H1 RPS23 HNRNPU HNRNPA2B1 EPB41L3 MAP4K4 RABGEF1 PCBP2 CTBP2 RPS24 FLNB LOC112694756 TPM3 CTNNA1 MSN UBC TBC1D8 HSPA5
GRB10 PTK2 TNFAIP3 RERE GNPDA1 IFIT3 CAMTA1 BABAM2 HLA-B KDM6A SERPINB2 SLC6A6 PRKAR1A AHR MYH9 SOD2 ANKRD36 ECPAS UNC5D ANKRD11 EZR CALM2 FAT1 NBAS CFLAR
GSK3B HIVEP2 SPTBN1 MTR DENND1A MDM2 NRCAM SND1 SP3 STC2 HSP90AB1 NALF1 ZFC3H1 SPTAN1 PDE10A YWHAQ KDM5C NCAM1 LAMA5 PKM EIF4B SMURF1 PLEC ITGB1 POTEF

Decreased expression (100):
- CD55 (CD55 molecule (Cromer blood group))
- TMSB10 (thymosin beta 10)
- CYP1B1 (cytochrome P450 family 1 subfamily B member 1)
- KYNU (kynureninase)
- PDE4D (phosphodiesterase 4D)
- FTL (ferritin light chain)
- PDLIM5 (PDZ and LIM domain 5)
- MT2A (metallothionein 2A)
- PDE3A (phosphodiesterase 3A)
- PLCB1 (phospholipase C beta 1)
- S100A6 (S100 calcium binding protein A6)
- P3H2 (prolyl 3-hydroxylase 2)
- RPL12 (ribosomal protein L12)
- PM20D1 (peptidase M20 domain containing 1)
- HSPD1 (heat shock protein family D (Hsp60) member 1)
- TFPI2 (tissue factor pathway inhibitor 2)
- IGFBP3 (insulin like growth factor binding protein 3)
- GNAS (GNAS complex locus)
- SMAD2 (SMAD family member 2)
- RPL23 (ribosomal protein L23)
- RPL35A (ribosomal protein L35a)
- DPP10 (dipeptidyl peptidase like 10)
- DST (dystonin)
- SRGAP1 (SLIT-ROBO Rho GTPase activating protein 1)
- PLEKHA5 (pleckstrin homology domain containing A5)
- YBX3 (Y-box binding protein 3)
- PITPNC1 (phosphatidylinositol transfer protein cytoplasmic 1)
- RGS2 (regulator of G protein signaling 2)
- COL4A5 (collagen type IV alpha 5 chain)
- RPS12 (ribosomal protein S12)
- ATP2B1 (ATPase plasma membrane Ca2+ transporting 1)
- RPS6 (ribosomal protein S6)
- NPAS2 (neuronal PAS domain protein 2)
- SLC7A2 (solute carrier family 7 member 2)
- AGTPBP1 (ATP/GTP binding carboxypeptidase 1)
- GDA (guanine deaminase)
- FNDC3A (fibronectin type III domain containing 3A)
- MT1X (metallothionein 1X)
- HERC4 (HECT and RLD domain containing E3 ubiquitin protein ligase 4)
- RPL18 (ribosomal protein L18)
- NF1 (neurofibromin 1)
- SOX4 (SRY-box transcription factor 4)
- RACK1 (receptor for activated C kinase 1)
- TAF1D (TATA-box binding protein associated factor, RNA polymerase I subunit D)
- SLC7A11 (solute carrier family 7 member 11)
- RTN1 (reticulon 1)
- RPL19 (ribosomal protein L19)
- NCOA7 (nuclear receptor coactivator 7)
- NTN4 (netrin 4)
- RPS19 (ribosomal protein S19)
- RPL35 (ribosomal protein L35)
- VIM (vimentin)
- RPL5 (ribosomal protein L5)
- LMAN1 (lectin, mannose binding 1)
- RPL26 (ribosomal protein L26)
- ADAMTS6 (ADAM metallopeptidase with thrombospondin type 1 motif 6)
- RASSF8 (Ras association domain family member 8)
- ELL2 (elongation factor for RNA polymerase II 2)
- TFPI (tissue factor pathway inhibitor)
- RPS3 (ribosomal protein S3)
- PHLDB2 (pleckstrin homology like domain family B member 2)
- MAP7 (microtubule associated protein 7)
- ARID4B (AT-rich interaction domain 4B)
- PHF14 (PHD finger protein 14)
- EPHA4 (EPH receptor A4)
- CHL1 (cell adhesion molecule L1 like)
- NUCKS1 (nuclear casein kinase and cyclin dependent kinase substrate 1)
- RPS27 (ribosomal protein S27)
- NAP1L1 (nucleosome assembly protein 1 like 1)
- SAMD4A (sterile alpha motif domain containing 4A)
- RPL34 (ribosomal protein L34)
- CTSC (cathepsin C)
- RPS2 (ribosomal protein S2)
- GNB1 (G protein subunit beta 1)
- PDGFA (platelet derived growth factor subunit A)
- FTH1 (ferritin heavy chain 1)
- ACTG1 (actin gamma 1)
- PFN1 (profilin 1)
- PRKAA2 (protein kinase AMP-activated catalytic subunit alpha 2)
- PSD3 (pleckstrin and Sec7 domain containing 3)
- ATP5F1E (ATP synthase F1 subunit epsilon)
- NT5C2 (5'-nucleotidase, cytosolic II)
- KIAA0825 (KIAA0825)
- TMTC2 (transmembrane O-mannosyltransferase targeting cadherins 2)
- RPS14 (ribosomal protein S14)
- TBCA (tubulin folding cofactor A)
- DOCK5 (dedicator of cytokinesis 5)
- GARS1 (glycyl-tRNA synthetase 1)
- SLC25A5 (solute carrier family 25 member 5)
- RPS27A (ribosomal protein S27a)
- UBXN4 (UBX domain protein 4)
- COL5A2 (collagen type V alpha 2 chain)
- ANTXR1 (ANTXR cell adhesion molecule 1)
- MORF4L2 (mortality factor 4 like 2)
- SOX9 (SRY-box transcription factor 9)
- EIF1 (eukaryotic translation initiation factor 1)
- RPL7 (ribosomal protein L7)
- EIF5B (eukaryotic translation initiation factor 5B)
- HSP90B1 (heat shock protein 90 beta family member 1)
- ERC2 (ELKS/RAB6-interacting/CAST family member 2)

Set: Phenytoin (sodium)_NCI-H460
Phenytoin (sodium) perturbation in NCI-H460 cell line (Tahoe Therapeutics)
